# Hydroxyurea_Hs 766T

Organism: Homo sapiens
Source: Harmonizome dataset Tahoe Therapeutics Tahoe 100M Perturbation Atlas
Set type: drug perturbation
Association: gene-drug perturbation associations by differential expression of gene following drug perturbation
Measurement: gene expression by RNA-seq

Hydroxyurea perturbation in Hs 766T cell line (Tahoe Therapeutics)

Increased expression (100):
- MEF2A (myocyte enhancer factor 2A)
- MTSS1 (MTSS I-BAR domain containing 1)
- NAMPT (nicotinamide phosphoribosyltransferase)
- FLNB (filamin B)
- TRIO (trio Rho guanine nucleotide exchange factor)
- MYOF (myoferlin)
- RICTOR (RPTOR independent companion of MTOR complex 2)
- NDRG1 (N-myc downstream regulated 1)
- KIAA1217 (KIAA1217)
- IL1RAPL1 (interleukin 1 receptor accessory protein like 1)
- RIN2 (Ras and Rab interactor 2)
- GPRC5A (G protein-coupled receptor class C group 5 member A)
- PODXL (podocalyxin like)
- NAV2 (neuron navigator 2)
- HSD17B2 (hydroxysteroid 17-beta dehydrogenase 2)
- CAV1 (caveolin 1)
- DLG1 (discs large MAGUK scaffold protein 1)
- ZNF292 (zinc finger protein 292)
- PRELID2 (PRELI domain containing 2)
- ITGA6 (integrin subunit alpha 6)
- ANLN (anillin, actin binding protein)
- PTK2 (protein tyrosine kinase 2)
- PPARG (peroxisome proliferator activated receptor gamma)
- ITCH (itchy E3 ubiquitin protein ligase)
- ENO1 (enolase 1)
- MYO10 (myosin X)
- HIVEP3 (HIVEP zinc finger 3)
- KCNMA1 (potassium calcium-activated channel subfamily M alpha 1)
- DHRS3 (dehydrogenase/reductase 3)
- ARFGEF2 (ARF guanine nucleotide exchange factor 2)
- ESYT2 (extended synaptotagmin 2)
- KDM6A (lysine demethylase 6A)
- HERC3 (HECT and RLD domain containing E3 ubiquitin protein ligase 3)
- KRT6A (keratin 6A)
- DCBLD2 (discoidin, CUB and LCCL domain containing 2)
- GRB10 (growth factor receptor bound protein 10)
- B4GALT5 (beta-1,4-galactosyltransferase 5)
- ASAP1 (ArfGAP with SH3 domain, ankyrin repeat and PH domain 1)
- IFIT2 (interferon induced protein with tetratricopeptide repeats 2)
- SBF2 (SET binding factor 2)
- KDM7A (lysine demethylase 7A)
- PDK3 (pyruvate dehydrogenase kinase 3)
- FUT8 (fucosyltransferase 8)
- KCNK1 (potassium two pore domain channel subfamily K member 1)
- ANXA2 (annexin A2)
- PTPRJ (protein tyrosine phosphatase receptor type J)
- KLF7 (KLF transcription factor 7)
- ERO1A (endoplasmic reticulum oxidoreductase 1 alpha)
- EZR (ezrin)
- ETS1 (ETS proto-oncogene 1, transcription factor)
- EMP1 (epithelial membrane protein 1)
- ITGA2 (integrin subunit alpha 2)
- CEMIP (cell migration inducing hyaluronidase 1)
- EGLN1 (egl-9 family hypoxia inducible factor 1)
- NR3C1 (nuclear receptor subfamily 3 group C member 1)
- AFAP1 (actin filament associated protein 1)
- SLC6A6 (solute carrier family 6 member 6)
- YWHAZ (tyrosine 3-monooxygenase/tryptophan 5-monooxygenase activation protein zeta)
- GATA6 (GATA binding protein 6)
- SLC35F3 (solute carrier family 35 member F3)
- COG5 (component of oligomeric golgi complex 5)
- USP9X (ubiquitin specific peptidase 9 X-linked)
- USP3 (ubiquitin specific peptidase 3)
- MAML2 (mastermind like transcriptional coactivator 2)
- NBAS (NBAS subunit of NRZ tethering complex)
- GOLGA4 (golgin A4)
- MBNL2 (muscleblind like splicing regulator 2)
- LGR4 (leucine rich repeat containing G protein-coupled receptor 4)
- SULF1 (sulfatase 1)
- DOK5 (docking protein 5)
- MACF1 (microtubule actin crosslinking factor 1)
- ITGB1 (integrin subunit beta 1)
- NUP58 (nucleoporin 58)
- SLC5A3 (solute carrier family 5 member 3)
- MATR3 (matrin 3)
- BHLHE40 (basic helix-loop-helix family member e40)
- SPAG9 (sperm associated antigen 9)
- MXI1 (MAX interactor 1, dimerization protein)
- PPP4R1 (protein phosphatase 4 regulatory subunit 1)
- ANXA5 (annexin A5)
- ANKRD11 (ankyrin repeat domain 11)
- TOP1 (DNA topoisomerase I)
- NFAT5 (nuclear factor of activated T cells 5)
- KMT2E (lysine methyltransferase 2E (inactive))
- OGA (O-GlcNAcase)
- KCMF1 (potassium channel modulatory factor 1)
- APLP2 (amyloid beta precursor like protein 2)
- TNFRSF10B (TNF receptor superfamily member 10b)
- TMEM123 (transmembrane protein 123)
- HNRNPU (heterogeneous nuclear ribonucleoprotein U)
- ANKH (ANKH inorganic pyrophosphate transport regulator)
- ARRDC3 (arrestin domain containing 3)
- DSTN (destrin, actin depolymerizing factor)
- HSPD1 (heat shock protein family D (Hsp60) member 1)
- XPO1 (exportin 1)
- ARHGAP12 (Rho GTPase activating protein 12)
- SLCO4A1 (solute carrier organic anion transporter family member 4A1)
- IGF2BP3 (insulin like growth factor 2 mRNA binding protein 3)
- DOCK9 (dedicator of cytokinesis 9)
- RBPJ (recombination signal binding protein for immunoglobulin kappa J region)

Decreased expression (100):
- PDLIM5 (PDZ and LIM domain 5)
- CD55 (CD55 molecule (Cromer blood group))
- GAPDH (glyceraldehyde-3-phosphate dehydrogenase)
- VCL (vinculin)
- TMSB10 (thymosin beta 10)
- INTS6 (integrator complex subunit 6)
- EGR1 (early growth response 1)
- LMO7 (LIM domain 7)
- MT2A (metallothionein 2A)
- HERC4 (HECT and RLD domain containing E3 ubiquitin protein ligase 4)
- PTMA (prothymosin alpha)
- PALM2AKAP2 (PALM2 and AKAP2 fusion)
- RPLP2 (ribosomal protein lateral stalk subunit P2)
- TPT1 (tumor protein, translationally-controlled 1)
- GNB1 (G protein subunit beta 1)
- FAM107B (family with sequence similarity 107 member B)
- LRRFIP1 (LRR binding FLII interacting protein 1)
- FTL (ferritin light chain)
- HLA-B (major histocompatibility complex, class I, B)
- SETX (senataxin)
- RPLP1 (ribosomal protein lateral stalk subunit P1)
- SEPTIN9 (septin 9)
- DUSP6 (dual specificity phosphatase 6)
- RCOR1 (REST corepressor 1)
- PALLD (palladin, cytoskeletal associated protein)
- DIAPH1 (diaphanous related formin 1)
- RPS25 (ribosomal protein S25)
- RPS3 (ribosomal protein S3)
- FN1 (fibronectin 1)
- SEMA4A (semaphorin 4A)
- RPL12 (ribosomal protein L12)
- SCD (stearoyl-CoA desaturase)
- IFITM1 (interferon induced transmembrane protein 1)
- DHFR (dihydrofolate reductase)
- RPS8 (ribosomal protein S8)
- CYSTM1 (cysteine rich transmembrane module containing 1)
- RALY (RALY heterogeneous nuclear ribonucleoprotein)
- FOXO1 (forkhead box O1)
- TBC1D8 (TBC1 domain family member 8)
- RPS6 (ribosomal protein S6)
- MT1X (metallothionein 1X)
- RABGEF1 (RAB guanine nucleotide exchange factor 1)
- COPA (coat protein complex I subunit alpha)
- ITGA3 (integrin subunit alpha 3)
- ATP2B4 (ATPase plasma membrane Ca2+ transporting 4)
- PICALM (phosphatidylinositol binding clathrin assembly protein)
- RPL36A (ribosomal protein L36a)
- B2M (beta-2-microglobulin)
- WNT2B (Wnt family member 2B)
- ZSWIM6 (zinc finger SWIM-type containing 6)
- CORO2A (coronin 2A)
- WASF2 (WASP family member 2)
- RPL11 (ribosomal protein L11)
- PPDPF (pancreatic progenitor cell differentiation and proliferation factor)
- JMJD1C (jumonji domain containing 1C)
- RPL35A (ribosomal protein L35a)
- MBNL1 (muscleblind like splicing regulator 1)
- LUZP1 (leucine zipper protein 1)
- GPR176 (G protein-coupled receptor 176)
- EGFR (epidermal growth factor receptor)
- PHLDB2 (pleckstrin homology like domain family B member 2)
- LAMA5 (laminin subunit alpha 5)
- ZCCHC7 (zinc finger CCHC-type containing 7)
- IFITM3 (interferon induced transmembrane protein 3)
- RPS21 (ribosomal protein S21)
- GOLGB1 (golgin B1)
- MICAL2 (microtubule associated monooxygenase, calponin and LIM domain containing 2)
- RPS16 (ribosomal protein S16)
- DDAH1 (dimethylarginine dimethylaminohydrolase 1)
- CD9 (CD9 molecule)
- RPL8 (ribosomal protein L8)
- ARIH1 (ariadne RBR E3 ubiquitin protein ligase 1)
- S100A10 (S100 calcium binding protein A10)
- SIK3 (SIK family kinase 3)
- PEAK1 (pseudopodium enriched atypical kinase 1)
- IGF2 (insulin like growth factor 2)
- DHX34 (DExH-box helicase 34)
- IFI6 (interferon alpha inducible protein 6)
- CAP1 (cyclase associated actin cytoskeleton regulatory protein 1)
- ACTN1 (actinin alpha 1)
- SVIL (supervillin)
- RPS13 (ribosomal protein S13)
- AMOTL1 (angiomotin like 1)
- SLC12A6 (solute carrier family 12 member 6)
- HIVEP1 (HIVEP zinc finger 1)
- MEIS2 (Meis homeobox 2)
- NLRP1 (NLR family pyrin domain containing 1)
- PITPNB (phosphatidylinositol transfer protein beta)
- SH3BGRL3 (SH3 domain binding glutamate rich protein like 3)
- FTH1 (ferritin heavy chain 1)
- SQLE (squalene epoxidase)
- RPS19 (ribosomal protein S19)
- RAP1B (RAP1B, member of RAS oncogene family)
- RPS27 (ribosomal protein S27)
- SLCO1B3-SLCO1B7 (SLCO1B3-SLCO1B7 readthrough)
- ALCAM (activated leukocyte cell adhesion molecule)
- ATF4 (activating transcription factor 4)
- MDK (midkine)
- CTBP2 (C-terminal binding protein 2)
- SQSTM1 (sequestosome 1)
